Screen: Cell-essential genes in PSN1
Species: Homo sapiens
Database: BioGRID ORCS
Description: Genes with a Scaled Bayesian Factor (BF) greater than 0 were identified as fitness genes (hits) for this cell line in this CRISPR screen. The modified BAGEL analysis computed gene-level BFs by the sgRNAs by averaging them instead of summing them. A 5% FDR threshold was used.
Cells: PSN1 (Pancreatic Adenocarcinoma Cell Line)
Setup: Timecourse, 14 Days
Phenotype: cell proliferation
Library: Human CRISPR Library v.1.1 (CRISPRn, knockout, Cas9)
Format: Pool, negative selection
Genes scored: 17995
Analysis: BAGEL
Hit criterion: Score.1 (Bayes Factor) > 0.0
Study: Behan FM (2019), PMID 30971826

Hits (1656):
RRS1, ELOC, RPL7L1, RAD51, MED22, EPRS1, POLR2E, HNRNPK, TARDBP, MFAP1, NOL6, NAA38, RPS16, ISCU, LTO1, TXNL4B, UPF2, SMARCA5, TRAPPC8, MAGOH, HEATR1, OGT, NIFK, HNRNPL, NOL9,
LAS1L, NMD3, RBBP5, RFC5, DYNC1I2, CLP1, PPIL4, ALYREF, RACK1, POLR3H, METTL16, ACO2, SOD1, INTS9, CARS1, RPL27A, SLU7, RPLP0, INTS11, UTP6, PSMC3, TSR1, SUPT6H, NOP58, ERCC3,
ADSL, ALDOA, CHAF1B, MYH9, FDX2, TYMS, SNW1, POLR3A, SMARCB1, IGBP1, PRELID1, COPG1, PSMD2, ESPL1, INCENP, CDIPT, WDR18, VMP1, TOP3A, PCID2, PSMD11, RPLP2, MED31, DHPS, RCL1,
VCP, SMC4, PCYT1A, VMA22, SNAPC1, DDX47, CRNKL1, PAK1IP1, POLR2M, WDR75, RPL5, RPL37A, RPL36, RPL34, RPL32, RPL31, RPL30, RPL3, RPL26, RPL23A, RPL23, RPL21, RPL18A, RPL17, RPL15,
RPL13, RPL12, RPL11, RPF2, RPA3, RPA1, RGPD6, RCC1, RBX1, RBM14, RANGAP1, RAN, RACGAP1, QARS1, PUF60, PSMG4, PSMD6, PSMB6, PSMB3, PSMB1, PSMA6, PSMA3, PSMA2, PRPF8, PRPF38A,
PRPF31, PRPF19, PRMT1, PPWD1, PPP2CA, PPIL2, POLR3B, POLR2K, POLR2G, POLR2F, POLR2D, POLR2C, POLR2B, POLR2A, POLR1B, POLD1, PMPCB, PLK1, PHF5A, PHB2, PHB1, PCNA, PAFAH1B1, ORC6, NUTF2,
NUP85, NSF, NPIPA5, NOP16, SNU13, NEDD8, NCBP2, NCBP1, NARS1, CIAO3, NAA50, MYC, MED6, MED4, MED20, MED11, MDN1, MCM2, MAT2A, MARS1, MAK16, MAD2L1, ETFRF1, LYRM4, LSM5,
LSM3, LSM2, KRAS, KIF23, KIF11, IARS1, HSPA9, HMGCS1, H2BC15, H2BC9, H2BC7, H2BC3, GUK1, GTPBP4, GTF2B, GPN2, GINS4, GINS2, GINS1, GGPS1, FAU, FAM86B1, ERH, EIF5A, EIF4E,
EIF4A3, EIF4A1, EIF3F, EIF3B, EIF3A, EIF2B5, EIF1AX, EEF2, EEF1A1, DYNLRB1, DTYMK, DTL, DNM2, DHFR, DHDDS, DDX54, DBR1, DARS1, CTDP1, CSE1L, CPSF3, CPSF2, COPS5, COPB2, CKAP5,
CHMP2A, CDK1, CDC27, CCT8, CCT6A, CCT3, CCNK, SPOUT1, BIRC5, BCL2L2-PABPN1, BANF1, AURKB, ATP6V1C1, ATP6V1B2, ATP6V1A, ATP6V0D1, ATP6V0C, ARL2, ARIH1, AQR, ANAPC10, ACTR2, ABCE1, TSLIG1, YARS1,
XRCC6, XAB2, WEE1, WDR77, SKIC8, VPS25, VARS1, UXT, USP39, UBTF, UBL5, UBE2I, UBA52, POLR1F, TUBGCP4, TTC27, TRMT112, TRAPPC1, TOP2A, TONSL, TICRR, THOC2, TCP1, SSU72, SS18L2,
SRSF3, SRSF2, SRP54, SRP19, SPC25, SPC24, SNRPG, SNRPF, SNRPE, SNRPD3, SNRPD1, SNRPA1, SNRNP200, SMU1, PRELID3B, SEM1, SF3B5, SF3B4, SF3B3, SF3B2, SF3B6, SF1, SEC61G, SEC61A1, SEC13,
SARS1, SACM1L, RUVBL2, RSL24D1, RRN3, RRM1, RPSA, RPS8, RPS7, RPS4X, RPS3, RPS29, RPS28, RPS21, RPS20, RPS19, RPS15A, RPS15, RPS14, RPS12, RPLP1, RPL8, RPL7A, RPL7, WDR33,
EIF3D, RPS11, ACTL6A, LRR1, BUD31, NUP50, IDH3A, RIOK1, TIMM23, NUBP1, GTF2E1, RBMX, MCM7, ALG1L1P, RBM17, COPZ1, TAF6, BUB3, CENPM, CDC37, DHX15, RPL38, POLR2H, SNUPN, RTF2,
PRC1, CSNK1A1, SAMM50, LSM7, YJU2, SLC7A6OS, NAT10, ACTR10, NUP93, GTF2A2, RPL10A, EIF1, YRDC, TBL3, KAT8, TBCB, SNRNP25, PGD, DKC1, WDR7, PSMC2, EIF6, SAE1, KIN, IPO11,
EIF3CL, VPS28, PSMB4, GMPPB, YBX1, NUP88, EIF2S3, COPS6, SNAPC3, RPS23, ATP6V1E1, PLK4, TRNT1, CIAO2B, RBBP4, POP5, MCM5, DDB1, CDC5L, SUPT5H, ZPR1, LCE1E, RPA2, GPN1, SDAD1,
ATP6V1H, DBF4, DDX49, BYSL, SUMO2, AARS1, COPB1, ARFRP1, NSA2, RPS6, ATXN10, IMP4, PSMA7, CFLAR, CNOT3, RPP38, CDC16, UTP20, SART3, RPS18, NOB1, RPAP1, HINFP, ELAC2, SCD,
RIOK2, RPP21, LONP1, CDC7, GTF2E2, U2AF1, CDC42, CDS2, TTI1, WDR73, ARMC7, GTF3C1, KANSL2, KCMF1, ZCCHC9, CENPK, THG1L, CIAO1, PSMC6, DDX18, TP53RK, PSMG3, NUF2, TBCA, ITGB5,
SRSF11, PPP4C, AP2M1, BRF2, RPL19, GTF3C5, TUBG1, EXOSC9, LSM4, USPL1, TOP1, CXXC1, CDT1, DHX9, PELO, PRAMEF6, SKP1, WDR43, CDC23, EFTUD2, PLRG1, CCNA2, ZWINT, NPLOC4, TTC1,
NSL1, GPKOW, CAPZB, PSMD3, PRMT5, CDK11A, SPRTN, SPCS3, NUP133, ANAPC1, PDPK1, TAF1C, LDHA, SRSF1, POLR1E, TRA2B, SRSF6, HAUS4, ABCB7, LUC7L3, THOC5, SNRNP35, ATP6V1F, NELFCD, UFD1,
PSMA4, NCAPG, LSG1, MED28, RNF20, EIF3I, WDR70, CDK7, DDX39B, PMF1, EXOSC2, ERCC2, FNTB, CDK9, OSGEP, TSR2, SF3A3, ISY1, DAD1, DHX37, CPSF4, POLR2L, EIF2B2, RFC2, PKM,
USP5, TNPO3, DDX5, CHEK1, PMPCA, LAMTOR3, RSL1D1, TRMT5, HAUS1, ECD, RPL4, FARSB, DDOST, CCND1, TAF1B, HNRNPU, CENPA, RPL13A, AP2S1, PFN1, SNAPC5, THOC3, UBA1, MAPK1, PSMB5,
RHEB, CDC45, RMP64, PRPF4, SRBD1, TPX2, DDX56, NVL, TRAPPC3, TIMM9, XRCC5, TFIP11, SNRPB2, RAE1, CHMP6, TUBB, RPS5, METTL14, CTCF, ACTR3, KPNB1, SYMPK, GABPB1, RPL22, PRPF40A,
DNAJA3, NAA15, PES1, U2AF2, SAP30BP, INTS7, VIRMA, MCM3AP, BUD23, NUP153, HSCB, URB2, DDX41, NXT1, KIF18A, SLC35B1, NCAPG2, ANKLE2, PGGT1B, RTCB, NEDD1, NUP155, SRP68, KARS1, NOP10,
SIN3A, HAUS5, ZBTB35, POP1, TBCD, RINT1, LETM1, POTEM, ABT1, TOPBP1, UPF1, BUB1, UTP15, CHORDC1, PPP1R10, TRIAP1, SMC6, NAPA, RNGTT, SMC1A, RPL6, EXOSC3, PDCD7, SRSF7, TUBGCP2,
EIF2B4, AHCTF1, SENP6, NOL7, MED27, CENPW, DDX21, SNRPD2, MTREX, URB1, MED18, HNRNPH1, BMS1, XRN1, ENY2, USP17L5, SSRP1, PRIM1, ATR, NRDE2, AATF, MIS12, DNM1L, FBXO5, SNAPC4,
ATL2, SYF2, ALG2, PHAX, COPS8, POLA2, MFN2, SMG1, DNAJC8, ELL, HJURP, NKAP, MASTL, CHAF1A, RPP14, DDX59, CTR9, PPP1R8, SHOC2, TIMM13, EIF4G1, PAM16, INTS5, ENO1, AFG2B,
RBM25, THOC1, YJU2B, ELMO2, ELOB, TMED10, DIMT1, NUCLEOLIN, LARS1, FNTA, TARS1, BRIX1, FDXR, RBBP8, PWP2, SLC4A7, MZT1, INTS6, MYBBP1A, AFG3L2, DCTN3, NUP205, DHX36, ATP2A2, PKMYT1,
TPRKB, RFC4, EXOSC6, BNIP1, DUT, CSNK2B, ILF3, SGO1, TAF1, POLR1H, STRAP, SF3B1, SPDL1, GNL3, USP36, MT1E, EIF3E, DHX8, DPH3, MIOS, STX18, RPL14, KRTAP5-10, RPS27A, TUT1,
GMPS, POLD2, CINP, RIC1, NUS1, CCT4, SPCS2, PCBP1, SUPT16H, GGTLC2, ACTG1, CSTF3, ARPC4, TRAPPC11, PSMC1, MCM6, ANLN, PDCD11, MPHOSPH10, COPE, PMF1-BGLAP, NUP160, PPP2R2A, DHX16, TUBA1B,
TAF10, NRBP1, NLE1, UBA2, EXOSC7, CHCHD4, GPHRA, MEPCE, RPL36A, GTF3A, CDC123, SMARCE1, RRP7A, HTATSF1, EXOSC4, WDR3, CRKL, AK6, TUBGCP3, SDE2, UBE2M, TAF13, TTI2, METAP2, U2SURP,
NUDC, PPP1R11, ARCN1, HAUS6, VDAC1, SMC2, H2BC11, CENPE, NOC2L, RRP9, PPA1, HSP90B1, BCAS2, MTOR, MYBL2, TBP, WDHD1, PSMB2, SNF8, CENPC, KDSR, CHMP4B, PCBP2, INTS2, MVK,
GEMIN5, GTF3C4, RBM28, TSG101, ELP4, TEX10, MVD, WDR82, SEH1L, VPS53, FCF1, PPP1R7, NOL10, RPS2, NDOR1, PDRG1, NIP7, NCAPH2, KRR1, ELP5, CRCP, EIF4G2, RFC3, INO80, CDC6,
MMS22L, RPL18, SYS1, PRPF38B, DNAAF10, UTP4, PSMD13, LIN52, TFRC, AKIRIN2, LTV1, GTF2H2, EXOC3, SLC25A3, GARS1, SF3A1, RARS1, DPY30, RBM19, RABGGTB, ECT2, EIF2B3, UROD, PSMB7, FARSA,
EIF1AD, COPA, WARS1, TXNL4A, SF3A2, RPS9, PSMD14, PPP2R1A, NUDT21, IMP3, DDX10, CENPN, CDC73, CCT2, INTS4, BRF1, EIF2S2, BRAT1, POMP, TOMM22, RRP12, SNRNP70, NCAPH, ZNF407, TELO2,
POLR2I, ALG1, NUP43, NOL8, PSMA5, MTBP, AAMP, HARS1, EIF3C, DDX20, GTF2F1, TXN, RNF113A, RAC1, SNRNP27, CEBPZ, CAD, DDX52, TOMM40, WDR12, GSPT1, MED17, THOC7, H3-4, GEMIN4,
MCM4, ISG20L2, ELP3, TTK, PCF11, TUBGCP6, WDR24, ORC4, TOE1, HAUS3, SRRT, CCDC59, SAP18, ELP2, URI1, BOP1, TBC1D3F, GTF2H2C, EAPP, SMG6, DNAJC11, UBAP1, CDC20, DYNC1H1, CPSF1,
PIK3R4, UTP25, CHERP, WBP11, PPP1CB, NUBP2, PGAM1, HAUS7, ELP1, PPIAL4G, PPIA, WDR83, ITGAV, TGS1, SRP9, PSMA1, RPS13, ZNF207, CTNNBL1, VMA12, ICE1, SRSF10, TAF1A, RRAGA, ARPC2,
CCNH, POP7, RPS25, PRKRA, RPL35, XPO5, KATNB1, TDG, TRAPPC2, NGDN, CTU2, NHP2, PPP1R12A, LCE2A, LSM11, GABPA, COPS2, EXOSC8, RPL27, XRN2, MTHFD1, CWC22, HCFC1, NAA20, TAF12,
HYPK, RPS24, POLD3, FIP1L1, RNMT, GPS1, ZNHIT2, YAE1, NPAT, PYROXD1, GRPEL1, RRP1, FECH, ADAR, RUVBL1, NRF1, ETF1, CCNB1, ILF2, RNPS1, SNRNP40, POLR3C, CCT5, RAB10, POM121C,
CACTIN, ABCF1, POLE, CLNS1A, ALG14, NOP56, ANAPC2, DHX33, HNRNPC, ESS2, GRWD1, DSN1, POLR1C, GEMIN6, RRM2, SBNO1, RPL35A, WDR36, DNAI7, SEC62, CCT7, ZNF335, HAUS2, CHMP5, SHQ1,
PSMD1, URM1, NUDT4, HGS, GTF2F2, FBXO42, GTF3C2, PDE4D, ATP6AP2, GBF1, ANAPC4, PSMC4, TRRAP, ATP6V1G1, IMPDH2, UBE2N, PPIL1, SCFD1, CFAP20, FSAF1, SUGP1, CLTC, TLK2, HMGCR, IPO7,
CFAP298, TPI1, PSMD12, PDAP1, LSM10, GNL2, CHD1, NUP214, COPS4, TRIM49D1, KANSL3, POLR3K, MAX, ZBTB17, DGCR8, XPO1, MIS18BP1, MED7, ZNG1A, SSB, PNN, AHCY, SMC5, DCTN6, KCTD10,
INTS8, RGP1, RPTOR, BRD4, RABGGTA, ERCC6-PGBD3, NOP14, GEMIN8, RRP15, PSMD7, PLGLB2, SNAPC2, WDR25, PAF1, POLR1A, TINF2, RPP30, ISY1-RAB43, RBBP6, UTP11, SLC39A7, TAF1D, ARPP19, HSPE1, SUPT4H1,
CMTR1, MED29, PFDN2, EIF2S1, PABPN1, H2BC13, TTF1, DHX38, ARF4, MAD2L2, DDX1, KRTAP4-11, GEMIN7, MED9, MED14, PELP1, RNF4, RPS10, THAP1, IPO13, GNL3L, POP4, LEMD2, INTS1, EIF5AL1,
KRTAP9-4, HAUS8, TACC3, PPAN, TIMM44, EEF1G, NFYC, PTTG1, CENPI, TAF8, SRFBP1, PABPC1, RBM39, UTP18, NOPCHAP1, FIS1, DDX24, H2BC4, CWF19L2, HDAC3, OIP5, TUBA1C, AFG2A, TCOF1, TIMM10,
CBFB, ADSS2, POLR3F, RBMX2, SLC9B1, EIF3M, CMPK1, PFDN6, TAF2, ASCC3, CTU1, NFYB, DROSHA, SSX4, PPP1R2, SRRM1, TPR, VPS16, AIRIM, DDX6, PFDN5, AMY1B, NRBF2, DEXI, H2AC16,
TAF7, PISD, ATP1A1, RAMAC, ZC3H8, POLE2, DHFR2, ATP6V1D, GOLT1B, UBE2L3, NUP107, LAMTOR4, SARNP, ATP5F1C, ATP5MF, INTS3, LAMTOR2, UMPS, PREB, RMP24, IFITM3, EIF5B, SART1, RPAP2, NOL12,
WDR74, COG3, ALG11, FPGS, ZNF830, SRPRB, SRPRA, YKT6, C9orf78, PDCD2, UBIAD1, LAMTOR1, GTF2A1, GNB1L, CEP85, KRTAP5-6, SRF, POLR3E, MED10, SNRPB, RABL2A, MCRS1, PSMD4, NOP9, DDX23,
EXOC1, NDC80, VPS35, ARGLU1, RANBP2, GAPDH, WNK1, RAD17, UBB, TCEAL7, ZNG1C, RPE, IARS2, CIAPIN1, BANP, ZNF519, PIK3C3, DCTN2, DNAJC17, UNC45A, GSTA5, PSMG2, SNX13, RPF1, PCM1,
MED30, OPA1, BUB1B, GTF2H1, SMG5, HSPA13, AHCYL1, CDCA8, TUBGCP5, GTF3C3, ATP5MG, MICOS10, PGS1, E4F1, ZNF705D, DCTN5, EIF5, RPL24, SRCAP, H2AC14, ACVR2A, NUP62, SDHC, UTP14A, NAA10,
LCE1F, HNRNPM, MED26, ASH2L, TRAPPC5, MMS19, MCM3, GOSR2, PWP1, PHGR1, VPS18, AGAP6, DEFB125, CDCA5, GPATCH1, VMA21, UBE2D3, TIMELESS, EXOSC5, CLASRP, NUMA1, CRCT1, NELFA, NPM1, DENR,
FADD, ZC3H13, LGALS9C, PGK1, OLA1, WDR5, H2AC15, CUL1, LSM6, GAK, YTHDC1, ANKRD36, DDX27, CDC40, CUL3, POTEJ, CDC26, GFER, ACTR1A, RAD51C, GOLGA6A, NELFB, NOM1, ANAPC5, PRP4K,
POLA1, GPN3, KRTAP5-11, UBA3, UBR4, FUBP1, LCE1A, OTOP1, PSMG1, KANSL1, ORC3, ORC1, NELFE, MRGBP, LIMS3, CSTF1, FAM32A, EXOC2, ZNF730, EIF4H, WAC, RBM22, EEF1B2, MCM10, SETD1A,
ZNF141, PNO1, CLSPN, DDX46, H3C15, THOC6, TMA7, RPAIN, UBE2S, SINHCAF, MNAT1, ERGIC2, NFYA, YY1, MRPL34, RNF103-CHMP3, DNLZ, PRAMEF5, H2AB1, SUCLA2, NUFIP1, GEMIN2, PRPF18, PRPF6, SEC63,
RTRAF, TANGO6, SNRNP48, EXOC5, SKP2, SRP14, TRPM7, ALG13, RAB1B, MRPL45, CCDC86, PLA2G10, NCAPD3, UTP23, TTC4, RAB6A, TMX2, KTI12, YWHAE, POLR1G, H3C13, DR1, PFAS, ATP5F1D, KIF4A,
729574, BUD13, KNL1, NUP98, CPSF6, IGF1R, ATP5PD, RMI1, RUNX2, PRR13, PPP1CA, RPL28, TTC19, EFR3A, UBE2C, BET1, TIPIN, KRTAP21-1, TIMM22, DOHH, CDK12, GNG11, RPP40, VPS13D, CENATAC,
NUP58, ARID4B, BCL2L1, CCAR1, SFSWAP, DLST, GINS3, LGALS9, TMA16, BLM, SPATA31A3, DEFB114, MCMBP, TBCE, RTF1, ACTR8, NFS1, RAB7A, TERF1, SYNCRIP, UBE2NL, ZNF236, SUDS3, NUP54, ZC3H18,
MIS18A, DICER1, MTCH2, DPPA3, BCCIP, HK2, DEFB129, RRP36, ARL4A, RNPC3, PRAMEF7, CEBPB, CHMP3, DSCR4, TUBB4B, POLR1D, PGAM4, VHL, PRAMEF22, NDUFAB1, RPL10, LMNTD1, VPS45, GET3, ANAPC11,
RAP1B, LIAS, SEC61B, COX20, TOMM20, MBTPS2, UROS, ZNF143, USP10, ADAT3, LCE2C, TNPO1, METAP1, FXN, RNASEK, NAF1, RPAP3, AMD1, PNISR, USP8, WDR55, EGR2, PRB1, VCY, CNOT1,
H2BC8, TMED2, WTAP, FAR2, MED21, C1D, ZCRB1, SVBP, GGTLC1, NDUFB3, VEZF1, H2AC17, ATP5F1A, OSTC, FMC1-LUC7L2, SPDYE1, ZNF486, LCE2D, GART, ATP5PB, CCDC6, RPL36AL, ALG10B, VTI1B, SNRPC,
RBM18, PRDM10, SMG7, ZNF479, COG1, NCKAP1, RBM42, DUXA, FTH1, TCERG1, BCLAF1, DONSON, GAR1, EHMT2, ZSCAN4, RANBP1, ORC5, KRTAP4-2, S100G, CAND1, CWC25, SKA2, GET1, BARD1, GYPE,
NBAS, TSEN2, NDE1, CNOT7, OSBP, IK, OTUD4, TFDP1, GJA1, MT1B, NOP53, MRPL36, MRPS21, C1orf52, FAM50A, DPH1, DNAJC24, AKR1B15, RPN2, RHOQ, GTF2H4, KRTAP5-8, RBSN, TBCC, IDI1,
NOC3L, PKN2, ATF2, DNTTIP2, COG5, THAP5, YEATS2, FAM86C1P, XPOT, HSPA5, NSMCE2, HUWE1, ELOF1, EIPR1, COG2, SLC25A38, RFT1, HMGA1, H2BC21, VPS29, UBE2D4, CTDNEP1, HEPN1, GLE1, MESD,
ZFC3H1, NOTCH2NLA, UVRAG, CCNL1, CKS2, TUBG2, ATIC, RLIM, ZNF98, ZNF441, LENG8, UQCRH, SHCBP1, TAF3, RNF40, RPN1, EIF1AY, ZRANB2, NSMCE4A, ATP6V0B, PRDX3, HIRA, YTHDF2, COG4, UQCRC1,
RBM33, NAA25, ACTB, USP37, ZNF705G, ZNF729, C6orf89, CTPS1, MCTS1, ATP5MGL, ZNF273, RBM48, VPS33A, ERVW-1, SIGLEC11, HRH4, MOCS3, ZNHIT6, DMAP1, SMARCA4, PRPF3, ADH5, RPS19BP1, TRIM48, SKA3,
ZNF85, NMT1, LLPH, FLCN, H2BC5, SFPQ
